Organism: Homo sapiens
Source: Harmonizome dataset CMAP Signatures of Differentially Expressed Genes for Small Molecules
Set type: small molecule perturbation
Association: gene-small molecule associations by differential expression of gene following small molecule perturbation
Measurement: gene expression by microarray

Increased expression (98):
MATN1 MNMIP1 AAGAB PDGFA CSN2 PKP3 CTIF DPF3 RSPH14 DDX6 PTCRA SLC48A1 ADTRP EXOSC1 PDE4DIP IGHG1 S100A5 COLGALT2 MYL4 APOBEC3G PGLYRP1 ZNHIT2 LINC00260 TRIM29 FLJ21369
MUC3B C8A SYT2 EVI5 CCDC71 CALD1 CCKAR RGS10 PRR14L DHRS9 ATG10 TELO2 GSK3A TNFSF15 RETN OPCML PAX8 IL36RN MIIP DNAJC28 ZNF385D GLI2 BAIAP3 ATP11A MAPK8IP1
TBC1D30 LPAR4 EFNB1 GSTA3 OAZ3 SLC13A1 SERPINB3 DCAF15 MTCL2 DEPP1 IRF2BP1 NUMA1 SMR3A KIR2DL3 RNF122 DCN PRR5 FZR1 FKBP8 NOL4 HLA-DPA1 SLC39A2 CASP1 USP48 CHST8
ALAD MST1 TBC1D1 FN1 KLK10 EMP1 UCHL1 REST SLITRK5 MTUS1 RGS12 EWSR1 AURKA IL6ST VAV3 RAB28 TEDC2 ARHGAP35 ANKMY1 LMF1 STX2 TK2 TPM1

Decreased expression (99):
- ACTR8 (actin related protein 8)
- ADAM15 (ADAM metallopeptidase domain 15)
- ADCY6 (adenylate cyclase 6)
- ADPRM (ADP-ribose/CDP-alcohol diphosphatase, manganese dependent)
- ANKEF1 (ankyrin repeat and EF-hand domain containing 1)
- ANOS1 (anosmin 1)
- ANXA2P3 (annexin A2 pseudogene 3)
- AP1AR (adaptor related protein complex 1 associated regulatory protein)
- ARL14 (ARF like GTPase 14)
- ARRB2 (arrestin beta 2)
- ASB8 (ankyrin repeat and SOCS box containing 8)
- ATP11B (ATPase phospholipid transporting 11B (putative))
- AXIN1 (axin 1)
- BDNF (brain derived neurotrophic factor)
- BRIP1 (BRCA1 interacting DNA helicase 1)
- CARD8 (caspase recruitment domain family member 8)
- CASD1 (CAS1 domain sialic acid O acetyltransferase 1)
- CBX7 (chromobox 7)
- CCDC6 (coiled-coil domain containing 6)
- CCNT1 (cyclin T1)
- CDKN2D (cyclin dependent kinase inhibitor 2D)
- CERT1 (ceramide transporter 1)
- CHST11 (carbohydrate sulfotransferase 11)
- CNNM3 (cyclin and CBS domain divalent metal cation transport mediator 3)
- DCBLD2 (discoidin, CUB and LCCL domain containing 2)
- DIXDC1 (DIX domain containing 1)
- DMTF1 (cyclin D binding myb like transcription factor 1)
- DNAJC3 (DnaJ heat shock protein family (Hsp40) member C3)
- EDC3 (enhancer of mRNA decapping 3)
- EEF2KMT (eukaryotic elongation factor 2 lysine methyltransferase)
- EEIG1 (estrogen-induced osteoclastogenesis regulator 1)
- EIF2S3 (eukaryotic translation initiation factor 2 subunit gamma)
- FIP1L1 (factor interacting with PAPOLA and CPSF1)
- FIRRM (FIGNL1 interacting regulator of recombination and mitosis)
- GDAP2 (ganglioside induced differentiation associated protein 2)
- GID4 (GID complex subunit 4 homolog)
- GLT8D2 (glycosyltransferase 8 domain containing 2)
- GNA13 (G protein subunit alpha 13)
- GPR176 (G protein-coupled receptor 176)
- GUSBP3 (GUSB pseudogene 3)
- H2AC11 (H2A clustered histone 11)
- HAUS6 (HAUS augmin like complex subunit 6)
- HIRA (histone cell cycle regulator)
- HMGB3P1 (high mobility group box 3 pseudogene 1)
- HMOX1 (heme oxygenase 1)
- HS1BP3 (HCLS1 binding protein 3)
- KATNIP (katanin interacting protein)
- KCNMB3 (potassium calcium-activated channel subfamily M regulatory beta subunit 3)
- KIFAP3 (kinesin associated protein 3)
- KPTN (kaptin, actin binding protein)
- LMAN1 (lectin, mannose binding 1)
- LMNB1 (lamin B1)
- LONRF3 (LON peptidase N-terminal domain and ring finger 3)
- LRP5 (LDL receptor related protein 5)
- MAP3K2 (mitogen-activated protein kinase kinase kinase 2)
- MBTPS2 (membrane bound transcription factor peptidase, site 2)
- NBEAL2 (neurobeachin like 2)
- NID2 (nidogen 2)
- NINL (ninein like)
- NPR3 (natriuretic peptide receptor 3)
- P2RX4 (purinergic receptor P2X 4)
- PDSS2 (decaprenyl diphosphate synthase subunit 2)
- PLA2G4A (phospholipase A2 group IVA)
- PLCB3 (phospholipase C beta 3)
- PLSCR4 (phospholipid scramblase 4)
- PMPCA (peptidase, mitochondrial processing subunit alpha)
- PPBP (pro-platelet basic protein)
- PPIP5K1 (diphosphoinositol pentakisphosphate kinase 1)
- PPP2R2D (protein phosphatase 2 regulatory subunit Bdelta)
- PUS7L (pseudouridine synthase 7 like)
- RAD54L2 (RAD54 like 2)
- RIC8B (RIC8 guanine nucleotide exchange factor B)
- SAMD9 (sterile alpha motif domain containing 9)
- SCYL2 (SCY1 like pseudokinase 2)
- SHROOM2 (shroom family member 2)
- SLC20A2 (solute carrier family 20 member 2)
- SLC25A23 (solute carrier family 25 member 23)
- SLC26A6 (solute carrier family 26 member 6)
- SLC41A3 (solute carrier family 41 member 3)
- SPRY1 (sprouty RTK signaling antagonist 1)
- STEEP1 (STING1 ER exit protein 1)
- TCTN1 (tectonic family member 1)
- TESK2 (testis associated actin remodelling kinase 2)
- TIMM10B (translocase of inner mitochondrial membrane 10B)
- TMEM183A (transmembrane protein 183A)
- TMEM242 (transmembrane protein 242)
- TMSB15A (thymosin beta 15A)
- TNKS2 (tankyrase 2)
- TRAPPC14 (trafficking protein particle complex subunit 14)
- TUBGCP5 (tubulin gamma complex component 5)
- UGGT2 (UDP-glucose glycoprotein glucosyltransferase 2)
- USP5 (ubiquitin specific peptidase 5)
- VWA1 (von Willebrand factor A domain containing 1)
- ZC3H3 (zinc finger CCCH-type containing 3)
- ZMAT5 (zinc finger matrin-type 5)
- ZNF195 (zinc finger protein 195)
- ZNF215 (zinc finger protein 215)
- ZNF273 (zinc finger protein 273)
- ZNF665 (zinc finger protein 665)

Set: thalidomide-2095
